# A549 AZACITIDINE 10UM 24H

Organism: Homo sapiens
Source: Enrichr library Sciplex Drug Perturbation Signatures 2025
Set type: genes differentially expressed after treatment with a drug or compound
Resource: https://jaspar.elixir.no/

Up-regulated or higher (500):
IGF2BP1, PFN1, DOCK10, TARS1, CDK6, ATRX, AGO2, PPP1R9A, ASPH, RPL30, SLC7A11, NIBAN1, RPL4, ARF1, LDHB, TNFRSF12A, SLC7A1, RPL15, GALNT14, KRT81, UCHL1, DDX17, RPL6, SMAD3, SLC52A2,
ZYX, IPO7, SERBP1, PSMA1, SNRPA, LDHA, STC2, TRAM2, PRRC2B, DNTTIP2, RPL29, MBOAT7, GSTP1, MRPS34, EIF3B, YME1L1, RANBP2, AHNAK, CSNK2A2, RPS6, TNFRSF10B, SF1, RPS3, PVR, SF3B2,
PUF60, UCK2, HSPA5, RPL7, EP300, RPS7, PLOD2, BRCA2, AHSA1, RPL13A, IBTK, AKAP12, PTK2, ASAP2, SLC3A2, GDI2, BFAR, PPM1G, FTH1, AKR1C2, ANKRD11, ZNF638, CARS1, AKR1B10, ACIN1,
MDN1, PITRM1, EIF3I, CCT4, POTEF, GRB10, RSPO3, GTF3C4, LRRFIP1, BPTF, TRIM25, AARS1, XRCC5, GPS2, ZC3H15, DDX10, KTN1, CSNK1D, PDIA3, CCDC137, SYNJ2, GPCPD1, PRPF6, EIF5B, PELP1,
ATP5F1B, NSD1, LAMC1, RPS4X, RPL39, COA7, NAA15, PTGR1, AHCTF1, NOLC1, COG8, SMC4, CHCHD2, HMGA1, NDUFS1, HNRNPU, SLC1A5, UBE2D3, TJP1, TASOR2, POLR3D, NFKBIB, CSE1L, SLK, AAK1,
TCOF1, ECPAS, DCBLD2, LONP1, FLNB, TOP3A, CEBPZ, CAVIN1, PRRC2C, MKI67, ACTG1, RAD23A, H1-10, PPIG, MYBBP1A, UBA2, HSP90AB1, YWHAE, SLA2, UBR4, FUS, IRAK1, OSGIN1, TRIML2, TPR,
KRT7, AXL, RPL19, RICTOR, SAMD4B, FTL, GPAT3, MYO5A, PAQR5, TRRAP, INO80D, DKC1, PDCD6IP, CCT5, CCT7, DHX33, TRAP1, SAMD4A, DDX52, NPLOC4, RUVBL2, BOP1, DDX6, RPLP0, KPNA6,
DDX51, MLPH, PSMD1, YARS1, RPS16, ACTN1, DDX42, EIF5AL1, CORO1C, ZDHHC9, RPS5, WIPF2, TUSC3, ASH1L, ZNF787, MTDH, TKT, LARP1, GRB2, NAT10, WDR43, PFKP, LRRC58, XRCC6, TUBB4B,
NFIB, CCND1, RRP7A, PTBP1, UBE3A, TRIM28, NR0B1, UBE2O, EHD2, KPNB1, NAP1L1, HUWE1, THRAP3, CDK12, FAF2, PRPF40A, SLC35F3, USP36, RDX, BCLAF1, CLIP1, PRKDC, UBE2M, TRIB3, ABCF2,
SON, ZKSCAN1, ATXN2L, IPO5, YWHAB, CCAR1, RAN, NAMPT, TNFRSF10A, YBX1, CLIC1, EIF3D, SSRP1, RPL18, MYCBP2, CHD7, AP3D1, HSPH1, SET, EBF1, TAF15, EIF3A, NOP2, TSR1, ANXA1,
MRPL13, HEATR1, VCP, SESN2, BCAT1, NARS1, PA2G4, DCAF7, STXBP1, CHSY1, KIF5B, GOLGA4, METTL16, TFG, PEBP1, ATF5, PLEC, KMT2A, NIPBL, RBM25, FOSL1, GCLC, PCSK6, SYNCRIP, DSPP,
TSPAN14, AKR1C3, GRSF1, SNX17, PHF20, MTHFD1L, ENAH, RBBP6, ARHGEF11, PTPRM, TRIM56, XPC, LOC112694756, PDCD11, EIF4G1, NOB1, PABPC1, NRG1, SLFN5, GFPT1, ESYT1, PPIF, CENPF, GOLGB1, LSG1,
TOP2B, FNBP4, MISP, SELENOI, SMG1, SIGMAR1, EIF6, DARS1, SRRM2, PSMD2, RPL27, BTN3A3, NAT8, PPP2R2A, NFE2L1, EIF5, CREBBP, CSRP1, LRIF1, ANXA2, SH3D19, ISG20L2, RBM15, WDR74, NIN,
AQR, MRTO4, SLC7A5, BAZ1B, UACA, EEF1B2, RPS24, PYGB, DTD1, WBP11, SQSTM1, RBM10, TCEA1, SMARCA5, GPATCH4, MAZ, BDP1, COLGALT1, HNRNPA2B1, SNRPB, SMG9, NOP16, RPS9, CNBP, HDGF,
MYO1B, LDLRAD3, PKM, NPM1, DIS3L, EIF3J, ARL4C, RPL37A, LMO7, MAP1B, CAPN2, ATIC, RUNDC1, CLUH, RPS14, QSER1, S100A6, REXO2, RPL8, MAP4, ZFR, HNRNPC, DYNC1H1, IARS1, G3BP1,
TRIP11, SFPQ, RSL1D1, DYNC1LI2, PRDX5, GAN, EIF4G2, RNASE1, MAP3K20, DHX34, MTHFD2, ATP2B1, EREG, EPRS1, NOP58, EEF1D, UTP20, ANLN, HNRNPUL1, UBC, BRI3BP, NOL9, RPL5, YWHAG, RBCK1,
BOD1L1, IWS1, VIM, TCERG1, TNPO1, PRNP, CCT6A, MRFAP1, AKR1B1, PSMA7, HSP90AA1, SETX, DDX56, NETO2, GART, SLC38A1, TUBA1B, ATF4, PES1, DNAJC5, NHS, EIF2S2, DST, MRPS2, PSAT1,
RTN4, MYDGF, CKAP5, RABL6, THOC2, PSMB7, SH3KBP1, NPAS2, RPL38, GAPDH, RPL27A, HSPA9, CSDE1, SARS2, UPP1, ENO1, RPL23A, SLC25A21, U2SURP, PNO1, UBB, RPL23, ABCA3, CCNI, HSPD1,
ESF1, HNRNPR, RPAP2, KIF2A, DIAPH1, TUBA1C, TRIO, RACK1, DNAJA1, LRPPRC, EGFR, AKR1C1, BRD4, TXNRD1, EEF2, ADRM1, SPTBN1, GPC1, TAF1D, NONO, RANGAP1, CTCF, GOT2, DDX54, H3-3B,
TRMT61A, RPL7A, PSMD8, TPI1, PLIN3, CST3, BRD3, ZC3H3, UTP14A, EIF1, UGDH, ERBIN, AATF, WASF2, ARHGDIA, CCT3, PMEPA1, METTL2A, PUM3, MRPS18B, SLC39A14, APRT, NOP56, CKAP4, DDX27

Down-regulated or lower (500):
ABCC1, ABCC2, ABCC3, ABCC4, ABHD2, ABL1, ABTB3, ACACA, ACSL3, ACTR2, ADGRG6, ADNP, AFF1, AFTPH, AGFG1, AGR2, AHI1, AKAP13, AKT3, ALCAM, ALDH1A1, ALDH3A1, ALDH3B1, AMBRA1, ANKRD17,
ANKRD30A, ANTXR1, ANXA4, AOPEP, AP3B1, APP, APPBP2, ARFGEF1, ARHGAP18, ARHGAP24, ARHGAP26, ARHGAP32, ARHGAP35, ARHGEF28, ARHGEF3, ARID1B, ARID4B, ARIH1, ARL15, ARMH3, ARRB1, ASAP1, ATG7, ATP1B1, ATP8B1,
ATP9B, ATXN1, ATXN7L1, B4GALT5, BABAM2, BASP1, BCAS1, BCAS3, BCL2L1, BICC1, BMPR1A, BMPR1B, BMPR2, BRIP1, C1RL, C2CD5, C5, CA12, CACNA1D, CACNA2D1, CADM1, CADPS2, CALR, CALU, CAMK1D,
CAMK2D, CAMKMT, CARMIL1, CATSPERB, CCND3, CD44, CDC42SE2, CDK17, CEACAM6, CELSR1, CEMIP2, CEP112, CEP170, CGGBP1, CHD9, CHORDC1, CLASP1, CLASP2, CLDN2, CLIP2, CLU, CMIP, CNKSR3, CNNM2, CNTN1,
CNTNAP3, CNTNAP3B, COBL, COL4A4, COL4A5, COL5A2, COP1, CP, CPLX2, CREM, CSTF3, CTDSPL, CTSB, CTSD, CUX1, CXXC1, CYB5B, CYP24A1, DAPK1, DCAF6, DCDC2, DDB2, DENND4C, DENND5B, DHDDS,
DHRS7B, DIAPH2, DIP2B, DLG1, DNM1, DNM2, DNMT3A, DOCK1, EDARADD, EFNA5, EGLN1, EHBP1, EIF4G3, ELF2, ELF3, ELMO1, EML4, ENOSF1, EPB41, EPB41L1, EPB41L4A, EPHX1, EPS8, ERC2, ETNK1,
ETV6, EVA1C, EXOC6B, EXT1, FADS2, FAF1, FAM107B, FAM114A1, FAM133B, FAM13A, FAM13B, FAM161A, FAM168A, FAM222B, FBXL17, FBXL20, FBXO11, FCHSD2, FER, FGB, FGD6, FHIT, FIGN, FILIP1, FN1,
FNDC3B, FOCAD, FOXN2, FOXP1, FRMD3, FTO, GAREM1, GCNT2, GCNT3, GEN1, GINM1, GLG1, GMDS, GNAQ, GNB1, GOLPH3, GPC6, GPD2, GPR39, GPRC5A, GPX2, GRAMD1A, GRAMD1B, GTF2IRD1, GULP1,
HDLBP, HEATR5A, HECTD4, HECW1, HERC1, HGD, HIF1A, HIP1, HMGCS1, HSD17B11, HSP90B1, HSPB1, IDH1, IGF1R, IGFBP4, IGSF1, IMMP2L, INPP4B, IQGAP2, ITFG1, ITGAV, ITGB1, ITGB5, JMJD1C, JUP,
KANK1, KANSL1, KCNT2, KDELR1, KIAA1671, KIF13B, KIF18A, KIFC3, KLF12, KLHDC4, KMT2E, KMT5B, KRT18, KRT8, KYAT1, KYNU, LAMA5, LAMB1, LARGE1, LGR4, LIMCH1, LLGL2, LMTK2, LONP2, LPAR1,
LPGAT1, LPP, LRRK2, LSM14A, MAGI3, MAGT1, MAML2, MAML3, MAP3K1, MAP3K14, MAP7, MBD5, MCU, MED13L, MEGF9, MEIS2, METTL15, MGAT5, MGST3, MICU1, MLLT10, MLLT3, MLXIP, MPG, MPRIP,
MRTFA, MSI2, MTUS1, MUC5AC, MUSK, MYADM, MYO10, MYO18A, MYO1E, MZF1, NBEA, NBEAL1, NCOA2, NCOA3, NEBL, NEDD4L, NF1, NFAT5, NFIA, NINL, NOSTRIN, NPEPPS, NQO1, NR3C1, NR4A1,
NRIP1, NSMCE2, NSRP1, NT5C2, NTRK3, NUCB1, NUFIP2, NUMB, NUP160, OSGIN2, PACSIN2, PAPPA, PARD3, PATJ, PBX1, PCCA, PCDH9, PCDHB16, PCED1B, PCNX2, PDE10A, PDE1C, PDE3A, PDE4B, PDE4D,
PDE7B, PDE8A, PDIA4, PDLIM5, PDZD8, PEAK1, PEX13, PHLDB3, PHTF2, PHYKPL, PIAS1, PIBF1, PIGL, PIR, PITPNC1, PKP4, PLA2G4A, PLCB1, PLCE1, PLCH1, PLD5, PLEKHA5, PLEKHA6, PLPP1, PM20D1,
POGZ, PPIB, PPM1B, PPP1R12B, PPP3CA, PPP6R2, PRELID2, PRKCA, PRKCSH, PRKD2, PRPF3, PTPN12, PTPRJ, PTPRK, PUM1, R3HDM1, R3HDM2, RAB10, RABGAP1L, RAD51B, RALGAPA2, RAP1B, RAP1GAP2, RAPH1, RARRES1,
RASAL2, RASSF3, RBFOX3, RBL1, RBM47, RBM6, REEP3, RERE, RFX3, RFX7, RHOBTB1, RHPN2, RIN2, RND1, RNF13, RNF145, RNF19A, RNF213, RNF217, RNF38, RNF43, ROBO1, RPH3AL, RPLP1, RTN3,
S100A10, SBF2, SCD, SCN9A, SEC23A, SEMA3C, SEPTIN6, SEPTIN9, SERINC5, SESTD1, SETBP1, SH3PXD2A, SH3RF2, SHANK2, SHTN1, SIPA1L3, SKA2, SLC12A2, SLC22A3, SLC23A1, SLC25A2, SLC30A5, SLC39A11, SLC41A2, SMAD2,
SMAD6, SMIM14, SNX14, SNX29, SPATS2, SPIDR, SPINT2, SPPL3, SREBF2, SRPK2, SSH2, SSR2, ST6GAL2, STAG2, STAT3, STIM1, STX8, SYNE2, SYT1, TACC2, TAF3, TANC1, TAOK3, TASP1, TBC1D8,
TCF12, TCF25, TCF7L2, TEAD1, TFAP2A, TFPI, TGFBI, TGFBR2, TGIF1, THRB, THSD7A, TM4SF4, TMCC1, TMEM135, TMOD3, TMTC2, TNFSF15, TNRC18, TNS3, TOM1L1, TP63, TPD52L1, TPM4, TRAPPC9, TRIM66,
TTC28, TTC3, TUBD1, UTRN, VDAC2, VEZT, VMP1, VPS13D, VPS29, VPS72, VTI1A, WDPCP, WWC1, WWOX, WWP1, WWP2, WWTR1, XPO1, ZBTB20, ZFAND6, ZMIZ1, ZNF43, ZNF609, ZNRF3, ZSWIM6
